Set: CPC006 SW480 6H-mw-a1-12-10.0
Species: Homo sapiens
Database: Enrichr library LINCS L1000 Chem Pert
Set type: genes differentially expressed after treatment with a drug or compound
Resource: https://clue.io/

Up-regulated or higher (79):
- AAK1 (AP2 associated kinase 1)
- ACSF2 (acyl-CoA synthetase family member 2)
- ADGRB1 (adhesion G protein-coupled receptor B1)
- ADRA1A (adrenoceptor alpha 1A)
- AKR1C3 (aldo-keto reductase family 1 member C3)
- ALDH18A1 (aldehyde dehydrogenase 18 family member A1)
- ANXA11 (annexin A11)
- AP1M2 (adaptor related protein complex 1 subunit mu 2)
- ASB4 (ankyrin repeat and SOCS box containing 4)
- ASXL2 (ASXL transcriptional regulator 2)
- ATG9A (autophagy related 9A)
- ATXN10 (ataxin 10)
- BAHD1 (bromo adjacent homology domain containing 1)
- BAP1 (BRCA1 associated deubiquitinase 1)
- BATF (basic leucine zipper ATF-like transcription factor)
- BCR (BCR activator of RhoGEF and GTPase)
- CA12 (carbonic anhydrase 12)
- CAPZA2 (capping actin protein of muscle Z-line subunit alpha 2)
- CAV2 (caveolin 2)
- CCHCR1 (coiled-coil alpha-helical rod protein 1)
- CCNC (cyclin C)
- CD44 (CD44 molecule (IN blood group))
- CD84 (CD84 molecule)
- CHD1L (chromodomain helicase DNA binding protein 1 like)
- CLEC16A (C-type lectin domain containing 16A)
- CMPK1 (cytidine/uridine monophosphate kinase 1)
- CORO1A (coronin 1A)
- CPNE3 (copine 3)
- CPNE6 (copine 6)
- CREB3L1 (cAMP responsive element binding protein 3 like 1)
- CRELD2 (CRELD disulfide isomerase 2)
- CRYGA (crystallin gamma A)
- CUL9 (cullin 9)
- DICER1 (dicer 1, ribonuclease III)
- DNAI2 (dynein axonemal intermediate chain 2)
- DNASE1L1 (deoxyribonuclease 1 like 1)
- DNTTIP2 (deoxynucleotidyltransferase terminal interacting protein 2)
- DSG2 (desmoglein 2)
- DUT (deoxyuridine triphosphatase)
- EBAG9 (estrogen receptor binding site associated antigen 9)
- EIF4B (eukaryotic translation initiation factor 4B)
- EXT1 (exostosin glycosyltransferase 1)
- GAS2 (growth arrest specific 2)
- HEBP1 (heme binding protein 1)
- HFE (homeostatic iron regulator)
- HLF (HLF transcription factor, PAR bZIP family member)
- HLTF (helicase like transcription factor)
- HTR5A (5-hydroxytryptamine receptor 5A)
- HUNK (hormonally up-regulated Neu-associated kinase)
- IGFBP1 (insulin like growth factor binding protein 1)
- IGFBP2 (insulin like growth factor binding protein 2)
- IL16 (interleukin 16)
- INF2 (inverted formin 2)
- KBTBD2 (kelch repeat and BTB domain containing 2)
- LAMA4 (laminin subunit alpha 4)
- LAP3 (leucine aminopeptidase 3)
- LDB3 (LIM domain binding 3)
- LHX1 (LIM homeobox 1)
- LMBR1L (limb development membrane protein 1 like)
- NAXD (NAD(P)HX dehydratase)
- NEU2 (neuraminidase 2)
- NREP (neuronal regeneration related protein)
- NUP214 (nucleoporin 214)
- OGT (O-linked N-acetylglucosamine (GlcNAc) transferase)
- OLFML2B (olfactomedin like 2B)
- PHGDH (phosphoglycerate dehydrogenase)
- PLXND1 (plexin D1)
- PTMA (prothymosin alpha)
- RAB11FIP2 (RAB11 family interacting protein 2)
- REEP5 (receptor accessory protein 5)
- STX1A (syntaxin 1A)
- TBP (TATA-box binding protein)
- TG (thyroglobulin)
- TP53BP2 (tumor protein p53 binding protein 2)
- UBQLN2 (ubiquilin 2)
- UTP14A (UTP14A small subunit processome component)
- XYLB (xylulokinase)
- ZC3H13 (zinc finger CCCH-type containing 13)
- ZNF586 (zinc finger protein 586)

Down-regulated or lower (56):
ABCC8 AKT3 AKTIP AP2S1 AP3S2 ARHGAP19 ASPH ATP5MJ ATP6V0C ATP9A BBS7 BLNK BLOC1S1 BRCA2 CALY CAPNS1 CAPRIN1 CASKIN2 CAST CCDC33 CCDC40 CDH2 CEP85 COCH COL6A2
COMT COPB2 CYSLTR2 DCAF8 DCPS DFFB DRD1 ENPP4 EPHX2 FH FHL1 FOXG1 GGA2 GNAT1 GNL3L GRB10 GRB14 HAT1 HESX1 HFE IER3 JMJD7 NPM1 NPY4R PPAT
PSMD10 RASGRP2 RETREG2 UTP25 ZNF862 ZWINT
